CPC008 HCC515 6H-vu0418947-2-10.0
Homo sapiens, Enrichr library LINCS L1000 Chem Pert

Set type: genes differentially expressed after treatment with a drug or compound
Resource: https://clue.io/

Up-regulated or higher (118):
- CEP72 (centrosomal protein 72)
- ACVR1 (activin A receptor type 1)
- CAMTA1 (calmodulin binding transcription activator 1)
- EIF3M (eukaryotic translation initiation factor 3 subunit M)
- BCLAF1 (BCL2 associated transcription factor 1)
- GHR (growth hormone receptor)
- ATP6V1E1 (ATPase H+ transporting V1 subunit E1)
- HTR5A (5-hydroxytryptamine receptor 5A)
- CYLD (CYLD lysine 63 deubiquitinase)
- NOX4 (NADPH oxidase 4)
- JPT2 (Jupiter microtubule associated homolog 2)
- GAP43 (growth associated protein 43)
- SLC27A3 (solute carrier family 27 member 3)
- EIF4E (eukaryotic translation initiation factor 4E)
- ATXN10 (ataxin 10)
- EXOSC9 (exosome component 9)
- DBI (diazepam binding inhibitor, acyl-CoA binding protein)
- NOS3 (nitric oxide synthase 3)
- KIR2DS5 (killer cell immunoglobulin like receptor, two Ig domains and short cytoplasmic tail 5)
- CDKN2D (cyclin dependent kinase inhibitor 2D)
- NOSIP (nitric oxide synthase interacting protein)
- HLA-DRA (major histocompatibility complex, class II, DR alpha)
- SIRT3 (sirtuin 3)
- RAD51C (RAD51 paralog C)
- AASS (aminoadipate-semialdehyde synthase)
- PLCE1 (phospholipase C epsilon 1)
- HLF (HLF transcription factor, PAR bZIP family member)
- ARHGAP19 (Rho GTPase activating protein 19)
- ACAT2 (acetyl-CoA acetyltransferase 2)
- FBXL12 (F-box and leucine rich repeat protein 12)
- SLC30A10 (solute carrier family 30 member 10)
- ABCA5 (ATP binding cassette subfamily A member 5)
- CA14 (carbonic anhydrase 14)
- HNRNPA3 (heterogeneous nuclear ribonucleoprotein A3)
- CDH3 (cadherin 3)
- POLR1HASP (POLR1H antisense, pseudogene)
- RHOV (ras homolog family member V)
- BIRC2 (baculoviral IAP repeat containing 2)
- MOCS2 (molybdenum cofactor synthesis 2)
- STIMATE (STIM activating enhancer)
- DCAF11 (DDB1 and CUL4 associated factor 11)
- FZD1 (frizzled class receptor 1)
- CENPS (centromere protein S)
- CETN1 (centrin 1)
- KLHL21 (kelch like family member 21)
- ADCY2 (adenylate cyclase 2)
- EZH2 (enhancer of zeste 2 polycomb repressive complex 2 subunit)
- HNRNPAB (heterogeneous nuclear ribonucleoprotein A/B)
- ARHGEF6 (Rac/Cdc42 guanine nucleotide exchange factor 6)
- ITFG2 (integrin alpha FG-GAP repeat containing 2)
- ADH5 (alcohol dehydrogenase 5 (class III), chi polypeptide)
- AKR1B1 (aldo-keto reductase family 1 member B)
- AKT1 (AKT serine/threonine kinase 1)
- ZPBP (zona pellucida binding protein)
- APC (APC regulator of Wnt signaling pathway)
- KIF2C (kinesin family member 2C)
- ECEL1 (endothelin converting enzyme like 1)
- C19orf53 (chromosome 19 open reading frame 53)
- DHRS7 (dehydrogenase/reductase 7)
- TANK (TRAF family member associated NFKB activator)
- AHR (aryl hydrocarbon receptor)
- FAIM (Fas apoptotic inhibitory molecule)
- TBC1D1 (TBC1 domain family member 1)
- CALU (calumenin)
- ZC3H7B (zinc finger CCCH-type containing 7B)
- TCP11L1 (t-complex 11 like 1)
- GRN (granulin precursor)
- HDGFL3 (HDGF like 3)
- UTP14A (UTP14A small subunit processome component)
- CDC25B (cell division cycle 25B)
- RNASET2 (ribonuclease T2)
- ATP2B1 (ATPase plasma membrane Ca2+ transporting 1)
- GADD45B (growth arrest and DNA damage inducible beta)
- CIB2 (calcium and integrin binding family member 2)
- ALG8 (ALG8 alpha-1,3-glucosyltransferase)
- FOXG1 (forkhead box G1)
- ARHGAP22 (Rho GTPase activating protein 22)
- CAV1 (caveolin 1)
- CCDC144A (coiled-coil domain containing 144A)
- PLS1 (plastin 1)
- ARHGEF3 (Rho guanine nucleotide exchange factor 3)
- GPATCH1 (G-patch domain containing 1)
- AP3D1 (adaptor related protein complex 3 subunit delta 1)
- FOXI1 (forkhead box I1)
- RAP1GAP (RAP1 GTPase activating protein)
- CCR9 (C-C motif chemokine receptor 9)
- ZNF839 (zinc finger protein 839)
- KCNJ12 (potassium inwardly rectifying channel subfamily J member 12)
- CD44 (CD44 molecule (IN blood group))
- CPD (carboxypeptidase D)
- FLJ42627 (uncharacterized LOC645644)
- NKAPD1 (NKAP domain containing 1)
- CDC40 (cell division cycle 40)
- ABCA4 (ATP binding cassette subfamily A member 4)
- COLGALT2 (collagen beta(1-O)galactosyltransferase 2)
- CEP76 (centrosomal protein 76)
- DGCR11 (DiGeorge syndrome critical region gene 11)
- ATP2C1 (ATPase secretory pathway Ca2+ transporting 1)
- BZW1 (basic leucine zipper and W2 domains 1)
- UGT8 (UDP glycosyltransferase 8)
- ATP11A (ATPase phospholipid transporting 11A)
- HOMER2 (homer scaffold protein 2)
- CD300A (CD300a molecule)
- ITGA7 (integrin subunit alpha 7)
- IFT122 (intraflagellar transport 122)
- APC2 (APC regulator of Wnt signaling pathway 2)
- TRIM13 (tripartite motif containing 13)
- PSMB8 (proteasome 20S subunit beta 8)
- ITGA4 (integrin subunit alpha 4)
- HCRT (hypocretin neuropeptide precursor)
- PRPF18 (pre-mRNA processing factor 18)
- ERAP1 (endoplasmic reticulum aminopeptidase 1)
- PAX4 (paired box 4)
- BRAP (BRCA1 associated protein)
- ECH1 (enoyl-CoA hydratase 1)
- ZP2 (zona pellucida glycoprotein 2)
- HNF4G (hepatocyte nuclear factor 4 gamma)
- GTF2H3 (general transcription factor IIH subunit 3)

Down-regulated or lower (65):
TEAD3, EPB41L1, IL1R1, KRIT1, SATB1, API5, CACNA1I, COX7B, C6orf62, XBP1, TMEM230, CRISP3, GMNN, OXCT1, AURKA, NAXD, ANKRD2, ENPP1, ATP6V0A2, AHCYL2, COPS8, AOAH, ARHGAP25, IL16, COPS7B,
AOX1, GAL, ALDH6A1, CPNE6, PLEKHH3, TEX41, ATXN1, GRM4, TAX1BP1, CAPNS1, FKBP4, MELK, ADCK2, ACOX1, PRKCI, RASA1, EID1, CRK, RETREG2, CAPRIN1, BAX, GM2A, CAPRIN2, HSPA1A, CRB1,
APMAP, RPL39L, ATP9A, FERMT2, CHIC2, ATP6V0A1, TUBB6, PHC1, P4HA2, NFIB, ACOT7, HLA-DRA, COG4, CDC14B, COX7A2
